Organism: Homo sapiens
Source: Harmonizome dataset CM4AI KOLF21J CRISPRi Gene Perturbation Atlas
Set type: gene perturbation
Association: gene-gene perturbation associations by differential expression of gene A following perturbation of gene B
Measurement: gene expression by RNA-seq

Increased expression (230):
FER1L6, TMEM176B, PRELP, MUC6, OR1A1, CNTNAP4, CLEC19A, PDZD9, FFAR4, AIFM3, MTTP, IGFL4, SLC26A4, SIX1, COX4I2, TMPRSS11A, HMGCLL1, CD6, NYAP2, NKAPL, SLC6A3, SLC5A7, FAM167B, KCNJ5, PAX2,
SIGLEC7, LONRF3, PLEKHM2, BMP5, CHRNB3, ITIH6, KCNU1, NMUR1, ABCA4, PRDM8, SCIN, LGI1, CSAG2, TNFSF10, TNIP3, REN, POSTN, SFTPB, F7, TNS4, RGPD1, OCSTAMP, DLX4, CYSRT1, COXFA4L3,
GBP2, AVPR1B, GPR33, PITHD1, SLC25A2, ZNF705A, MROH5, HNF1A, LTF, ROPN1, PLG, PHF24, LINC02268, CSP2, NOTCH2NLC, PRRT1B, CD8B2, H2BC3, RTL5, CBLIF, P3R3URF, TMEM275, PLEK2, FAM131C, FMR1NB,
CHRD, GIN1, PTPRH, CDX2, ACTL10, LIPC, FPR2, FPR1, FAM3D, KLHL35, MAG, CATSPER3, SAMD15, S100P, CCR7, CCR4, SPDYC, DPP10, OR2A12, MTMR7, NPIPB9, ULBP1, HNF4A, ANKRD62, NOX3,
DUOX2, SLC6A17, SPATA3, TREH, PCDHGA3, LMOD3, IL40, KLK3, ASTL, GCOM1, CXCR6, ADGRA1, GBA3, OR9Q1, HS3ST6, GAL3ST2, AKR1B15, ERICH6, OR56A3, RGSL1, TOMM40, CST7, OCM, ARL13A, INSL6,
ERVV-2, GPR150, GBX2, PPP1R27, CLEC18A, ZNF831, OR52N5, ZNF112, NLRP14, NKX6-1, SLC25A31, CLEC1A, TSR3, CLEC9A, FCRLB, AGAP2, DLX5, INSM1, OR4D2, PGR, RGS4, MOG, PHOX2A, P2RX2, PLA2G2A,
MC5R, PLGLB2, ARGFX, POU3F2, EPO, CHRM1, MT1M, ZNF648, PARP15, POTEI, LST1, FXYD3, STOML3, XCR1, FAM81B, MEIG1, PSMA8, IL10RA, CMPK2, CAMK2N1, MAPK11, KCNJ16, AMIGO3, TMIGD3, GPD1,
KLB, MICALL1, GABRA4, PCSK9, RTN4IP1, MME, RAB8B, NECTIN2, MAFF, SARS2, EIF1AX, FTO, MOGAT3, ZNF710, ANXA3, BACE2, KLK14, ST7, PRSS22, GOLGA6L7, NDUFA12, ATP5F1C, FAM90A1, CAMK2A, TSLP,
C11orf86, CNPY3, HNRNPD, TVP23C, BRAF, KDM4B, MED21, NOB1, ZYG11B, FEZ1, RBP1, PCNP, FNIP2, TERF1, RUFY3, PRMT3, U2AF2, SH3BP4, CLEC2D, ALS2, SKIC2, SLC37A4, TMEM38B, TMEM140, CAPN6,
DYM, OGFR, CCDC102A, MAPK10, NAB1

Decreased expression (89):
TMEM269, ASB12, SERF1A, HCST, LRRC10B, C2CD2L, TNMD, NUP62CL, SLC30A10, ARL11, PRSS53, KPNA7, CHRFAM7A, C1orf87, FAM43B, EPOP, SPATS1, CAPN2, IRF2-DT, TSPAN8, SPATA22, NDP, PTK2B, TMEM179, SLC12A5,
RSPH14, DSCAML1, PCDHGB5, ZNF837, PCSK1, MORN5, SLC17A6, MYADML2, IGSF6, ABCB1, NUP107, CALB2, INCA1, CSDC2, CCDC177, MAMDC4, TXNIP, VILL, FAIM2, NPPA, SCARF1, COIL, TAMALIN, CFAP100, C11orf52,
FOXL2, SAMD10, P4HB, TMA16, PSD, PODXL, PTH2R, TMEM61, ZNF213, RPL26L1, CLCN4, SS18L2, BRINP2, DOK4, CREG2, GPX2, CLASP1, PILRB, KCTD14, ERN1, AGPAT1, RNASEH1, COX14, TMEM114, ARID5A,
KCMF1, TECR, CDK5RAP1, FAM149B1, FOS, UBXN7, F8, UTP25, ZNF253, DCXR, CCDC63, PPP1R16A, RNPS1, ST7L

Gene set: DEDD2
death effector domain containing 2. This gene encodes a nuclear-localized protein containing a death effector domain (DED). The encoded protein may regulate the trafficking of caspases and other proteins into the nucleus during death receptor-induced apoptosis. Alternative splicing results in multiple transcript variants. [provided by RefSeq, Jul 2012] (NCBI Entrez Gene Database, 162989)
